CPC006 HCC515 24H-l-690,330-10.0
Homo sapiens, Enrichr library LINCS L1000 Chem Pert

Set type: genes differentially expressed after treatment with a drug or compound
Resource: https://clue.io/

Up-regulated or higher (34):
ADGRG1 ADH5 ADRA2B APOBEC3A APOBEC3B ARFIP1 ARID5B ATP6V0E1 BTBD2 BTF3P11 C11orf71 CD6 CLSTN3 CYP1A2 DNAJA2 ETF1 HAUS5 HEXIM1 IFRD2 IL16 INF2 ITGB4 LAP3 LGI1 LHFPL6
MAPKBP1 NPHP4 NTRK2 POLR2E RAP1GAP SCCPDH SMNDC1 TRIM13 WIPF2

Down-regulated or lower (64):
ABCA5 ABCA6 ADAMTS7 ADCK2 ADGRA2 AGPAT4 AKT1 AMACR ANKRD2 ANKRD27 ATAD2 ATXN2L BABAM2 BAD BCAR3 BHLHE40 CA14 CALU CARMIL1 CAT CDC16 CDKN2D CES3 CHRNA4 CMAS
COL10A1 COL16A1 CYLD DPYD DTX2 EGFR FAM149B1 FDFT1 FOLH1 GAPDH GOLGA2 GPATCH3 H2AC8 H2BC8 HROB IDUA IPO7 JAG1 KRIT1 LINC00574 LSR NOSIP PIGB PMAIP1 PROS1
PSMD10 PTPN21 PUF60 RAC2 SH3BP5 SLC37A4 SNHG20 ST6GALNAC2 TCERG1 TFAP2A TRAPPC6A XPNPEP2 ZNF862 ZNF91
